# HBEGF

Organism: Homo sapiens
Source: CM4AI KOLF21J CRISPRi Gene Perturbation Atlas, Harmonizome

Up-regulated genes (259):
ABCB1, ACTR3C, ADRA1D, AKAP5, AKR1B15, ALDOB, ALOXE3, ANGPTL3, ANKRD63, ANO10, ANO3, APOL1, AR, ASIC3, ASMT, ATAD2B, ATP10B, BMP5, BNIP3, BRD3OS, BRINP3, C1orf116, CABP4, CACNA2D4, CALR3,
CATSPERH, CCDC152, CCP110, CD101, CD160, CD4, CD80, CDCP2, CELA2A, CFAP45, CFAP47, CFAP52, CHAC2, CHI3L2, CHRM4, CLDN6, CORO6, CRYBG2, CSNK2A2IP, CSRP3, CTSS, CTXN2, DCAF12L2, DES, DGAT2L6,
DLK2, DLX4, DNAH1, DNAJB13, DNAJC5B, DPF1, DRICH1, DSG3, DSTN, DYNLRB2, EBI3, EDC4, EDNRB, EFNA2, EGFLAM, EIF4E1B, ENPP7, EOMES, EPHB3, EYA4, FAM151A, FARS2, FOXJ1, FOXK1, GCNT3,
GGNBP2, GGTA1, GIPC2, GJD2, GLUD2, GOLGA6A, GOLGA6B, GP6, GPR17, GPR35, GPR6, GPR83, H2BC15, H4C12, H4C14, HAL, HBA2, HES4, HIPK4, HMGCS2, HMX1, HPX, HRG, HRH1, HSD17B8,
HTR1B, IFITM1, IFITM2, IFITM5, IL17B, IMPG2, IRF8, ITGB1BP2, ITGB7, IVD, JAML, KASH5, KCNF1, KCNH3, KIF19, KLHL35, LARP4, LATS1, LCN12, LCN15, LINGO1, LIPT2, LMNTD1, LOC124902436, LRRC43,
LTBP2, LTK, MAGEB17, MAPKAPK2, MEPE, MFSD11, MGP, MIA2, MMP19, MMP3, MOCOS, MOV10L1, MUSK, MYL4, MYLK2, MYO16, MYO7B, MYT1L, NASP, NECTIN4, NELL1, NLRP14, NLRP6, NR1D1, NR4A3,
NUDT4, NUP93, OR13G1, OR14A2, OR2A12, OR52E5, OTOA, OXT, PARK7, PERP, PHYHIPL, PIK3R6, PLA2G4B, PLCD3, PLCH2, PLIN4, PPM1J, PPM1N, PRPH2, PRSS38, PSMB3, PTGER4, PTGFR, QTGAL, RAD51AP2,
RHCG, RIIAD1, RIN1, RLN1, RP1, RPS28, RPS6, RRM1, RTP4, S100A5, SACK1A, SEL1L2, SEM1, SERPINA11, SERPINC1, SFTPB, SFXN5, SH3BGRL, SH3TC2, SIGLEC7, SLAMF1, SLC13A1, SLC22A6, SLC26A11, SLC2A2,
SLC34A3, SLC39A5, SLC6A1, SLF1, SLX1B, SMC1A, SMIM35, SMLR1, SMTNL1, SNRPD2, SPATA31H1, SPEGNB, SPMIP7, SPRR2E, SRPK3, STING1, SULT1A2, SV2B, SYT6, TAOK3, TAS2R50, TBX10, TCEA3, TF, TGM5,
TLDC2, TMEM132D, TMEM176A, TMEM215, TMEM236, TMEM275, TMEM82, TMIGD2, TMLHE, TPRX1, TRIM74, TRPV6, TSPAN16, TTC27, TTR, UBE2L5, UCN, UFSP1, UIMC1, UNC119, UPK3B, USE1, WNT9B, ZC3H12D, ZCCHC18,
ZFYVE1, ZNF43, ZNF436, ZNF621, ZNF726, ZNF816, ZNF852, ZSCAN1, ZSWIM2
